Organism: Homo sapiens
Source: Harmonizome dataset CMAP Signatures of Differentially Expressed Genes for Small Molecules
Set type: small molecule perturbation
Association: gene-small molecule associations by differential expression of gene following small molecule perturbation
Measurement: gene expression by microarray

Increased expression (100):
- ABCB9 (ATP binding cassette subfamily B member 9)
- ADAM12 (ADAM metallopeptidase domain 12)
- ADRA1D (adrenoceptor alpha 1D)
- AKAP7 (A-kinase anchoring protein 7)
- ALDH1L1 (aldehyde dehydrogenase 1 family member L1)
- ALOX12 (arachidonate 12-lipoxygenase, 12S type)
- AP1S1 (adaptor related protein complex 1 subunit sigma 1)
- APLP1 (amyloid beta precursor like protein 1)
- ATP8A2 (ATPase phospholipid transporting 8A2)
- ATP8B2 (ATPase phospholipid transporting 8B2)
- BBS9 (Bardet-Biedl syndrome 9)
- BCAN (brevican)
- BDKRB2 (bradykinin receptor B2)
- BIN1 (bridging integrator 1)
- BMP8B (bone morphogenetic protein 8b)
- BTF3P11 (basic transcription factor 3 pseudogene 11)
- BTN3A1 (butyrophilin subfamily 3 member A1)
- CAMK4 (calcium/calmodulin dependent protein kinase IV)
- CD1A (CD1a molecule)
- CD1E (CD1e molecule)
- CD3D (CD3 delta subunit of T-cell receptor complex)
- CD52 (CD52 molecule)
- CLCN7 (Cl-/H+ antiporter 7)
- COL6A1 (collagen type VI alpha 1 chain)
- CRIP1 (cysteine rich protein 1)
- DCAF1 (DDB1 and CUL4 associated factor 1)
- DNAJC28 (DnaJ heat shock protein family (Hsp40) member C28)
- DSTYK (dual serine/threonine and tyrosine protein kinase)
- DTX3 (deltex E3 ubiquitin ligase 3)
- EFR3B (EFR3 homolog B)
- ELK3 (ETS transcription factor ELK3)
- EPOR (erythropoietin receptor)
- EPX (eosinophil peroxidase)
- EXOC7 (exocyst complex component 7)
- F12 (coagulation factor XII)
- FARP2 (FERM, ARH/RhoGEF and pleckstrin domain protein 2)
- FBXW4P1 (F-box and WD repeat domain containing 4 pseudogene 1)
- FGL2 (fibrinogen like 2)
- FRMPD1 (FERM and PDZ domain containing 1)
- GAD2 (glutamate decarboxylase 2)
- GPRIN2 (G protein regulated inducer of neurite outgrowth 2)
- GRM8 (glutamate metabotropic receptor 8)
- GYPB (glycophorin B (MNS blood group))
- H3C6 (H3 clustered histone 6)
- HLA-DMB (major histocompatibility complex, class II, DM beta)
- HLA-DPA1 (major histocompatibility complex, class II, DP alpha 1)
- HYAL3 (hyaluronidase 3)
- IGFBP3 (insulin like growth factor binding protein 3)
- IGLJ3 (immunoglobulin lambda joining 3)
- ISG20L2 (interferon stimulated exonuclease gene 20 like 2)
- KCNAB1 (potassium voltage-gated channel subfamily A regulatory beta subunit 1)
- KCNK10 (potassium two pore domain channel subfamily K member 10)
- KLRD1 (killer cell lectin like receptor D1)
- KRT24 (keratin 24)
- LILRB3 (leukocyte immunoglobulin like receptor B3)
- LONRF3 (LON peptidase N-terminal domain and ring finger 3)
- LOXL3 (lysyl oxidase like 3)
- LTBP2 (latent transforming growth factor beta binding protein 2)
- MBNL2 (muscleblind like splicing regulator 2)
- MINK1 (misshapen like kinase 1)
- MUC3B (mucin 3B, cell surface associated)
- N4BP3 (NEDD4 binding protein 3)
- NCOA2 (nuclear receptor coactivator 2)
- OVGP1 (oviductal glycoprotein 1)
- P2RX6 (purinergic receptor P2X 6)
- PIK3R5 (phosphoinositide-3-kinase regulatory subunit 5)
- PIP (prolactin induced protein)
- PLAC1 (placenta associated 1)
- PLXNC1 (plexin C1)
- PRSS53 (serine protease 53)
- PTPN1 (protein tyrosine phosphatase non-receptor type 1)
- RAD23B (RAD23 nucleotide excision repair protein B)
- RAPSN (receptor associated protein of the synapse)
- REL (REL proto-oncogene, NF-kB subunit)
- RGS14 (regulator of G protein signaling 14)
- RIN1 (Ras and Rab interactor 1)
- RNF126P1 (ring finger protein 126 pseudogene 1)
- RPS2 (ribosomal protein S2)
- RYR1 (ryanodine receptor 1)
- S100A8 (S100 calcium binding protein A8)
- SLC17A2 (solute carrier family 17 member 2)
- SOX2 (SRY-box transcription factor 2)
- SPDEF (SAM pointed domain containing ETS transcription factor)
- SPEG (striated muscle enriched protein kinase)
- SPINK4 (serine peptidase inhibitor Kazal type 4)
- SYNE1 (spectrin repeat containing nuclear envelope protein 1)
- TAPBP (TAP binding protein)
- TARP (TCR gamma alternate reading frame protein)
- TAT (tyrosine aminotransferase)
- TEF (TEF transcription factor, PAR bZIP family member)
- TFAP4 (transcription factor AP-4)
- TMEM63A (transmembrane protein 63A)
- TMPRSS15 (transmembrane serine protease 15)
- TP53I11 (tumor protein p53 inducible protein 11)
- UBXN1 (UBX domain protein 1)
- VIPR2 (vasoactive intestinal peptide receptor 2)
- WHRN (whirlin)
- ZMIZ2 (zinc finger MIZ-type containing 2)
- ZNF750 (zinc finger protein 750)
- ZXDB (zinc finger X-linked duplicated B)

Decreased expression (99):
OTUB2, IFI6, CUZD1, IL12RB1, CHST11, TCTN1, IDI2-AS1, AHNAK2, KCNK5, BCAS1, ITPKB, RAB3IL1, ZNF204P, GNL1, MVP, SLC17A5, XPNPEP3, GSTM2, SMG1, EXOC5, PCOTH, GRWD1, FKBP14, ZNF532, HDAC11,
SLC25A23, RPS14P3, ZNF721, SIGLEC15, ETAA1, MYO9A, PITX2, MYO1F, SLC4A8, RCBTB1, MFSD11, ATAD5, HOXC5, MACROH2A2, MAFB, XRCC2, NKX3-2, EMSY, HLA-DMA, PMCHL1, MMP9, PCDHB13, CHML, PRELID3A, FGD1,
STARD13, TRMT2B, SP1, OAS3, TMEM254, SRD5A3, C3, MTERF4, FBXL7, ZNF652, GALK1, RASAL1, GINS4, WDR76, GTF2H3, LINC03124, CCZ1B, C8orf44, ANKFY1, RNF121, RNF170, NT5E, DENND4C, ZNF696, AFF4,
CAMK1, CALCOCO1, DRAP1, SLC38A12, DIP2A, ACTL8, ITGA3, DHX35, SLC7A2, CCDC121, UBQLN4, PTDSS2, TAOK1, ARHGEF10L, PLEKHG6, EPHX2, GDAP1, ERN2, CLGN, MTHFS, PARD6A, SPRY1, HSD17B14, TESC

Set: cefotiam-3319
